# MALL

Organism: Homo sapiens
Source: Harmonizome dataset CM4AI KOLF21J CRISPRi Gene Perturbation Atlas
Set type: gene perturbation
Association: gene-gene perturbation associations by differential expression of gene A following perturbation of gene B
Measurement: gene expression by RNA-seq

mal, T-cell differentiation protein-like. This gene encodes an element of the machinery for raft-mediated trafficking in endothelial cells. The encoded protein, a member of the MAL proteolipid family, predominantly localizes in glycolipid- and cholesterol-enriched membrane (GEM) rafts. It interacts with caveolin-1. [provided by RefSeq, Jul 2008] (NCBI Entrez Gene Database, 7851)

Increased expression (240):
EGR2, CLIC5, PTK6, SLC17A8, TAF9B, GPR26, KLK3, GABRD, RLN1, ASB12, AZGP1, CCDC83, GOLGA6C, CD8A, ATP10B, MIA, TBC1D28, SPON2, MPIG6B, MEPE, CPLANE2, RBP4, SHCBP1L, ZNF467, NDST4,
TAS2R1, SSTR3, LILRB3, SSTR1, PCDHGB3, DMRTC1B, GJB1, CDKN2B, MYBPC3, OSR2, UROC1, ZBTB42, HES2, TREML4, JCHAIN, ASGR2, TMC2, OVCH1, SPACA1, TDO2, KRTAP5-7, ALDH8A1, SGCA, BMP5, CRYGB,
ARSF, TRPV6, GNAT3, EDDM3A, TMEM71, CRX, C8orf74, TMEM89, GMNC, FHL5, MAGEA2, SPMIP7, ADGRG3, FIMP1, HR, ADRB1, PROC, ACKR5, BDKRB1, OR52E4, DYNLRB2, ABCA9, VN1R2, UNC93A, EXOC1L,
CFAP97D2, MDFIC2, CTXND1, GLYATL1B, TMEM273, SPATA46, GUCY1A1, ELFN2, TMOD4, GATA3, ZAR1L, FAM90A26, CCKAR, ABCC9, LOC124901872, ASB15, CDH5, ROBO4, SDR9C7, KLRK1, CD19, TAS2R31, PCDHA2, IL1R1, BLNK,
ALG10B, PLD4, SAA2, AWAT1, ANXA13, OR51B2, WNT11, EDAR, CX3CL1, USP17L7, PALMD, GNA15, MRLN, CST7, HCRT, PRM1, WFDC6, APOC2, KLHL41, LRRC36, CLEC7A, AMER2, EPO, STMND1, WDFY4,
TMIGD2, IL12A, MAGEB17, SPRN, MAMLD1, PSKH2, MAB21L2, LGALS14, NKX6-2, ARHGAP40, MGP, CCNA1, RNF170, IL18RAP, BTG4, CCNI2, TMPPE, TPTE2, POU2AF1, SRPK3, DRD2, ZNF143, KLK15, HK3, ZC3H12D,
SCNN1D, RANBP3L, TMEM156, ABRA, WFDC11, FGF17, MEIG1, CHAT, BTBD16, CYP4B1, RAB7B, GRAPL, NPAS4, GH1, OLFM4, ANXA1, NRGN, OR51I2, SDSL, MS4A12, NR2F1, HTR1E, JMY, C19orf67, GPR162,
RP2, TINCR, PTGDS, NELFCD, NUDT3, PIDD1, CTTN, CABP1, SSR2, MCC, FABP3, PNMA6A, MGAT1, MIXL1, MX1, STIMATE, ITGA5, MED8, CCNYL1, TRAF1, MPZL2, SFTPD, TMEM106A, NVL, BECN1,
HACL2, KHDC1, RNF216, KAT2A, FBXO38, TOMM6, LIMA1, ZFYVE9, EFHB, FAM8A1, TMEM65, ARRDC3, SNX14, CPEB3, HSPA5, FANCL, CEPT1, LRP1, SLC30A10, CDC42EP5, EIF3CL, ACOX2, NPIPA6, COL15A1, ZGLP1,
NLN, RHPN1, PF4, CPNE2, UBL3, NIBAN1, RTL8A, PALD1, SNN, MMP17, SLC22A17, GABRG2, ARHGAP22, CCDC43, MAST4

Decreased expression (93):
- DCLK3 (doublecortin like kinase 3)
- HRC (histidine rich calcium binding protein)
- CPZ (carboxypeptidase Z)
- C2orf72 (chromosome 2 open reading frame 72)
- ZEB2 (zinc finger E-box binding homeobox 2)
- GPR75 (G protein-coupled receptor 75)
- DMP1 (dentin matrix acidic phosphoprotein 1)
- PCDHB11 (protocadherin beta 11)
- CLDN9 (claudin 9)
- ENOSF1 (enolase superfamily member 1)
- PRAP1 (proline rich acidic protein 1)
- EVPL (envoplakin)
- TPPP (tubulin polymerization promoting protein)
- UCP1 (uncoupling protein 1)
- SLC16A8 (solute carrier family 16 member 8)
- ZNF502 (zinc finger protein 502)
- F7 (coagulation factor VII)
- TDRD5 (tudor domain containing 5)
- C9orf152 (chromosome 9 open reading frame 152)
- CHADL (chondroadherin like)
- GNRHR (gonadotropin releasing hormone receptor)
- LAMP3 (lysosome associated membrane protein 3)
- FMOD (fibromodulin)
- SRRD (SRR1 domain containing)
- ACSM1 (acyl-CoA synthetase medium chain family member 1)
- KCTD21 (potassium channel tetramerization domain containing 21)
- RAD51AP2 (RAD51 associated protein 2)
- FOXC1 (forkhead box C1)
- ANKRD53 (ankyrin repeat domain 53)
- CHRM1 (cholinergic receptor muscarinic 1)
- SMIM38 (small integral membrane protein 38)
- PCDHAC1 (protocadherin alpha subfamily C, 1)
- PEX12 (peroxisomal biogenesis factor 12)
- KIAA2012 (KIAA2012)
- ZDHHC11B (zDHHC palmitoyltransferase 11B (putative))
- CAMTA2 (calmodulin binding transcription activator 2)
- RHBG (Rh family B glycoprotein)
- BAALC (BAALC binder of MAP3K1 and KLF4)
- TRAPPC2L (trafficking protein particle complex subunit 2L)
- RRP1B (ribosomal RNA processing 1B)
- NUP37 (nucleoporin 37)
- ZBTB33 (zinc finger and BTB domain containing 33)
- PPCS (phosphopantothenoylcysteine synthetase)
- ADCK5 (aarF domain containing kinase 5)
- HIP1R (huntingtin interacting protein 1 related)
- THOC6 (THO complex subunit 6)
- CCNL1 (cyclin L1)
- AGMAT (agmatinase (putative))
- PINK1 (PTEN induced kinase 1)
- PDZK1 (PDZ domain containing 1)
- C2 (complement C2)
- HRH2 (histamine receptor H2)
- BARX1 (BARX homeobox 1)
- KIF13A (kinesin family member 13A)
- RHBDD3 (rhomboid domain containing 3)
- XIAP (X-linked inhibitor of apoptosis)
- CERT1 (ceramide transporter 1)
- EEF2K (eukaryotic elongation factor 2 kinase)
- NOPCHAP1 (NOP protein chaperone 1)
- PPP2CB (protein phosphatase 2 catalytic subunit beta)
- ARL6IP1 (ARL6 interacting reticulophagy regulator 1)
- ADIRF (adipogenesis regulatory factor)
- UCMA (upper zone of growth plate and cartilage matrix associated)
- DNAI1 (dynein axonemal intermediate chain 1)
- RIPK4 (receptor interacting serine/threonine kinase 4)
- ALDH7A1 (aldehyde dehydrogenase 7 family member A1)
- CYP2J2 (cytochrome P450 family 2 subfamily J member 2)
- SPATA45 (spermatogenesis associated 45)
- IQCC (IQ motif containing C)
- LAT (linker for activation of T cells)
- ASB14 (ankyrin repeat and SOCS box containing 14)
- NTMT2 (N-terminal Xaa-Pro-Lys N-methyltransferase 2)
- SLC24A4 (solute carrier family 24 member 4)
- PPP2R2C (protein phosphatase 2 regulatory subunit Bgamma)
- DGKZ (diacylglycerol kinase zeta)
- LAMP5 (lysosome associated membrane protein 5)
- GDE1 (glycerophosphodiester phosphodiesterase 1)
- SLC25A25 (solute carrier family 25 member 25)
- SLC35A4 (solute carrier family 35 member A4)
- DGCR6L (DiGeorge syndrome critical region gene 6 like)
- PVALB (parvalbumin)
- MTNAP1 (mitochondrial nucleoid associated protein 1)
- STAT5A (signal transducer and activator of transcription 5A)
- CMKLR1 (chemerin chemokine-like receptor 1)
- RFTN1 (raftlin, lipid raft linker 1)
- GPAT4 (glycerol-3-phosphate acyltransferase 4)
- PXN (paxillin)
- PCCB (propionyl-CoA carboxylase subunit beta)
- RPRM (reprimo, TP53 dependent G2 arrest mediator homolog)
- RHOG (ras homolog family member G)
- P3H3 (prolyl 3-hydroxylase 3)
- ZC3H12B (zinc finger CCCH-type containing 12B)
- THBS3 (thrombospondin 3)
